Docetaxel (Trihydrate)_NCI-H1792
Homo sapiens, Harmonizome dataset Tahoe Therapeutics Tahoe 100M Perturbation Atlas

Docetaxel (Trihydrate) perturbation in NCI-H1792 cell line (Tahoe Therapeutics)

Set type: drug perturbation
Association: gene-drug perturbation associations by differential expression of gene following drug perturbation
Measurement: gene expression by RNA-seq

Increased expression (100):
PCBP2, GPRC5A, EEF2, HSP90AA1, ELL2, NPM1, HSP90AB1, TXNRD1, HNRNPA1, OGA, DNAJC5, KIF5B, CXCL8, MKI67, MYH9, SPAG9, NAV2, HNRNPA2B1, YBX1, RUNX1, ITGB1, CENPF, PABPC1, CKAP5, USP3,
RPL17-C18orf32, FHIP1A, XPO1, EEF1A1, MT2A, LUC7L3, RPL3, PRRC2C, PDK3, CENPE, TPM3, CXCL5, RPS6, ACTR2, PHIP, TNIP1, PSMD14, HSPD1, EIF3A, SAMD4A, UBA6, SMC4, HSP90B1, CALM2, BIRC3,
TOP2A, ATP13A3, NUCKS1, FAM13A, UGCG, UBC, OTUD7B, ADM, TPX2, TOP2B, LRRFIP2, PPP2R2A, NUP58, CCNL1, PELI1, ENAH, SET, MAP2K1, HUWE1, NAMPT, MATR3, PNPLA8, ASPM, FLNA, AMPD3,
ARRDC3, HNRNPDL, HSPA8, PNN, PDIA4, ACTG1, RAB21, RPS2, HNRNPU, SYNCRIP, MIS18BP1, EIF5, MSN, KDM3A, TAF1D, NCKAP1, SPTBN1, MYO6, RPL5, RBM25, RPL4, EIF3E, ANP32B, BIRC2, KDM7A

Decreased expression (100):
PDE4D, FN1, IGFBP3, GPC6, LOX, CAMK1D, CD55, ITPR1, DPYD, PSD3, CD44, HMGA2, FAM20C, GLCCI1, GAPDH, DST, VIM, TMSB10, PITPNC1, NRG1, USP34, MAGI2, ABCA1, RAI14, MAML3,
RAD51B, FNDC3B, CDH13, ZMYND8, ETV6, SYT1, CSGALNACT1, MAML2, NHS, LMAN1, SRGAP1, GRB10, AGAP1, MEF2A, MECOM, NTN4, SIPA1L1, HDLBP, P4HB, RABGEF1, ANTXR2, ANKRD28, EFNA5, EXT1, TTC3,
MSRB3, FBN1, SEMA3A, SEC31A, EHBP1, OSMR, LRMDA, VMP1, SEPTIN9, EDIL3, SCD, NRP1, SERPINE2, AKAP13, ARHGAP5, INPP4B, AOPEP, SUPT3H, TAS2R14, CYP1B1, NPAS2, ZBTB20, KCNMA1, PRKCA, RAB1A,
LIMCH1, PAPPA, EXOC4, EGR1, VCL, APBB2, MTSS1, CUX1, ZFP36L1, SUMF1, MRPS6, MBD5, RASAL2, GREB1L, PTGS2, CACNA2D1, RERE, MYO9A, ATXN1, PTPRK, PHLDA1, DLG1, TRIO, IMMP2L, ZNF804A
